HR
Homo sapiens, CM4AI KOLF21J CRISPRi Gene Perturbation Atlas, Harmonizome

Up-regulated genes (257):
ABL1, ABO, ACADM, ACSM5, ADAP1, ADCK2, ADGRF4, AGRP, AHR, AIP, AIPL1, ALDH9A1, ALOX15, ALX4, ANGPTL5, ANKRD18B, AOC3, APOC3, AQP1, AQP6, AQP8, ARHGAP30, ARHGAP36, ARL13A, ARL14EPL,
ATP13A5, ATXN1, AWAT1, B3GNT8, BDKRB1, BDKRB2, BEND7, BIK, BNC1, BOLL, BPIFC, C3orf80, CALCOCO1, CAMK2A, CAPN9, CATSPERD, CBLIF, CBX2, CCDC121, CCL5, CCNP, CD274, CD300LF, CD68, CD80,
CDH19, CDH20, CEACAM21, CENPN, CHCHD5, CHCHD7, CHST5, CIMIP2C, CLDN5, CLDN9, CLPTM1L, COA5, COL20A1, COQ10A, COQ2, CRH, CRHR1, CRNKL1, CTAGE4, CTXN2, CX3CL1, CYP2D6, DEFB134, DMRTC1B, DNAJC30,
DRAXIN, DUSP13B, DYNAP, DYNLRB2, EIF4EBP3, ELSPBP1, ENTPD3, ERAP1, ERAP2, ETV2, FAM162B, FAM246C, FHOD1, FOXA2, FOXD1, FOXD3, FOXI2, GARNL3, GCSH, GGTA1, GJB4, GJD4, GOLGA6L4, GPR26, GRAP,
GRK4, GRM6, GRXCR2, GTPBP8, GUCY2D, H1-8, H4C14, HCRTR1, HLA-DQA1, IDS, IGF2, IL4I1, IL5, ISL2, ISLR2, ITGA10, ITGA8, ITGB2, ITIH2, ITPKA, JMJD6, KCNK15, KCNS1, KIF4B, KLHL6,
LAMP3, LCT, LGALS2, LMNTD2, LOXL4, LRRCC1, LRTM2, LY6G6D, LYPD5, MAGIX, MAN1C1, MAP4, MBD3, MEI1, METTL24, MINDY4B, MRNIP, MS4A6E, MSMP, MZT2A, NFE2, NFRKB, NLRP14, NOTUM, NPPA,
NR0B1, NR4A3, NUGGC, NXPH3, NYAP2, OR2AT4, OR56A3, OR6A2, OR6C74, OTOF, PAK3, PCDHAC2, PCDHB12, PDF, PEAK3, PHOX2A, PIK3C2G, PIP5K1A, PITX3, PIWIL1, PMP22, POMZP3, POU4F1, PRG4, PRR35,
PRRX1, PRSS38, PTGER2, PTH, PVRIG, QNG1, RBBP6, RETSAT, RFPL3, RGS21, RGS4, RIPOR2, RORC, RPS27A, S100B, SAA4, SAG, SAXO5, SCN2A, SDC4, SDSL, SELENON, SERPINB7, SERTM2, SEZ6L2,
SHOX2, SIAH3, SIGLECL1, SKIC8, SLC22A14, SLC25A52, SLC2A5, SLC38A8, SLC44A4, SLC52A1, SLC6A20, SLC6A4, SLC9A3, SLFN14, SMIM22, SMIM23, SMIM43, SNX4, SNX9, SQOR, ST3GAL2, STAP1, STARD6, STING1, STK11IP,
SYBU, SYMPK, SYTL3, TAF9B, TBC1D3I, TEX48, TGM4, THTPA, TIAL1, TLCD3A, TM2D2, TM4SF20, TMED7, TNFRSF9, TRPC7, TUBA8, TYROBP, UCHL5, UGT1A10, VCX3B, VEGFD, VMO1, VSX1, WFIKKN2, ZCCHC12,
ZCCHC14, ZFAT, ZNF211, ZNF333, ZNF44, ZNF616, ZNF705A
